Organism: Homo sapiens
Source: Harmonizome dataset Carcinogenome Chemical Perturbation Carcinogenicity Signatures
Set type: small molecule perturbation
Association: gene-small molecule perturbation associations by differential expression of gene following small molecule perturbation
Measurement: gene expression by L1000 assay

Increased expression (25):
- ST3GAL5 (ST3 beta-galactoside alpha-2,3-sialyltransferase 5)
- KLHL21 (kelch like family member 21)
- AGR2 (anterior gradient 2, protein disulphide isomerase family member)
- GNAI1 (G protein subunit alpha i1)
- DDX42 (DEAD-box helicase 42)
- MSRA (methionine sulfoxide reductase A)
- SCCPDH (saccharopine dehydrogenase (putative))
- SLC27A3 (solute carrier family 27 member 3)
- NPDC1 (neural proliferation, differentiation and control 1)
- APBB2 (amyloid beta precursor protein binding family B member 2)
- DPYD (dihydropyrimidine dehydrogenase)
- MICALL2 (MICAL like 2)
- AHNAK2 (AHNAK nucleoprotein 2)
- CXCL2 (C-X-C motif chemokine ligand 2)
- HSPA1A (heat shock protein family A (Hsp70) member 1A)
- DKK1 (dickkopf Wnt signaling pathway inhibitor 1)
- PSMC5 (proteasome 26S subunit, ATPase 5)
- KIF11 (kinesin family member 11)
- CEBPD (CCAAT enhancer binding protein delta)
- KCNJ2 (potassium inwardly rectifying channel subfamily J member 2)
- ABCB6 (ATP binding cassette subfamily B member 6 (LAN blood group))
- ADRB2 (adrenoceptor beta 2)
- PRPSAP1 (phosphoribosyl pyrophosphate synthetase associated protein 1)
- RARRES1 (retinoic acid receptor responder 1)
- GGT5 (gamma-glutamyltransferase 5)

Decreased expression (41):
- TNIP1 (TNFAIP3 interacting protein 1)
- TXNDC9 (thioredoxin domain containing 9)
- UFM1 (ubiquitin fold modifier 1)
- LYPLA1 (lysophospholipase 1)
- DNAJA3 (DnaJ heat shock protein family (Hsp40) member A3)
- HAT1 (histone acetyltransferase 1)
- RNF167 (ring finger protein 167)
- DHX29 (DExH-box helicase 29)
- CAB39 (calcium binding protein 39)
- RXYLT1 (ribitol xylosyltransferase 1)
- TRIB3 (tribbles pseudokinase 3)
- SNCA (synuclein alpha)
- THAP11 (THAP domain containing 11)
- CDK7 (cyclin dependent kinase 7)
- SNX3 (sorting nexin 3)
- LIPT1 (lipoyltransferase 1)
- MED7 (mediator complex subunit 7)
- PPARG (peroxisome proliferator activated receptor gamma)
- HAX1 (HCLS1 associated protein X-1)
- CDK20 (cyclin dependent kinase 20)
- MAPKAPK3 (MAPK activated protein kinase 3)
- PRKRA (protein activator of interferon induced protein kinase EIF2AK2)
- GOLT1B (golgi transport 1B)
- HSPA13 (heat shock protein family A (Hsp70) member 13)
- ODR4 (odr-4 GPCR localization factor homolog)
- UBE2D3 (ubiquitin conjugating enzyme E2 D3)
- PPP1R2 (protein phosphatase 1 regulatory inhibitor subunit 2)
- UNC50 (unc-50 inner nuclear membrane RNA binding protein)
- INTS12 (integrator complex subunit 12)
- INPP1 (inositol polyphosphate-1-phosphatase)
- PSMA6 (proteasome 20S subunit alpha 6)
- SLC35F2 (solute carrier family 35 member F2)
- KCTD11 (potassium channel tetramerization domain containing 11)
- MAP2K1 (mitogen-activated protein kinase kinase 1)
- SSR2 (signal sequence receptor subunit 2)
- TUBA4A (tubulin alpha 4a)
- VAMP7 (vesicle associated membrane protein 7)
- SLC22A5 (solute carrier family 22 member 5)
- GFPT1 (glutamine--fructose-6-phosphate transaminase 1)
- AQP5 (aquaporin 5)
- CLPX (caseinolytic mitochondrial matrix peptidase chaperone subunit X)

Gene list: CRCGN017_MCF10A.TP53.M_24H:K12
wortmannin 1.11 um perturbation at 24 h in MCF10A.TP53.M (Carcinogenome)
